Organism: Homo sapiens
Source: Harmonizome dataset DeepCoverMOA Drug Mechanisms of Action
Set type: drug perturbation
Association: gene-small molecule associations by differential expression of gene following small molecule perturbation
Measurement: protein expression by mass spectrometry

High expression (99):
- CPLANE1 (ciliogenesis and planar polarity effector complex subunit 1)
- TTLL4 (tubulin tyrosine ligase like 4)
- ADPRH (ADP-ribosylarginine hydrolase)
- STARD3 (StAR related lipid transfer domain containing 3)
- YPEL5 (yippee like 5)
- ZNF692 (zinc finger protein 692)
- TRPM7 (transient receptor potential cation channel subfamily M member 7)
- GDPGP1 (GDP-D-glucose phosphorylase 1)
- ADGRG6 (adhesion G protein-coupled receptor G6)
- PIWIL2 (piwi like RNA-mediated gene silencing 2)
- TACSTD2 (tumor associated calcium signal transducer 2)
- VGF (VGF nerve growth factor inducible)
- FDFT1 (farnesyl-diphosphate farnesyltransferase 1)
- MYH13 (myosin heavy chain 13)
- BLOC1S5 (biogenesis of lysosomal organelles complex 1 subunit 5)
- F10 (coagulation factor X)
- PSAP (prosaposin)
- STON2 (stonin 2)
- RAP1B (RAP1B, member of RAS oncogene family)
- ABCB4 (ATP binding cassette subfamily B member 4)
- ZEB1 (zinc finger E-box binding homeobox 1)
- ELOVL6 (ELOVL fatty acid elongase 6)
- GORASP1 (golgi reassembly stacking protein 1)
- ZNF169 (zinc finger protein 169)
- CUBN (cubilin)
- OTX1 (orthodenticle homeobox 1)
- ZNF808 (zinc finger protein 808)
- COL14A1 (collagen type XIV alpha 1 chain)
- ZC3H6 (zinc finger CCCH-type containing 6)
- FTL (ferritin light chain)
- CLDN3 (claudin 3)
- CDK10 (cyclin dependent kinase 10)
- TIMM8B (translocase of inner mitochondrial membrane 8 homolog B)
- MSH5 (mutS homolog 5)
- ZGRF1 (zinc finger GRF-type containing 1)
- ABHD2 (abhydrolase domain containing 2, acylglycerol lipase)
- AP5Z1 (adaptor related protein complex 5 subunit zeta 1)
- OASL (2'-5'-oligoadenylate synthetase like)
- NT5C3B (5'-nucleotidase, cytosolic IIIB)
- F2 (coagulation factor II, thrombin)
- HMOX1 (heme oxygenase 1)
- SERINC5 (serine incorporator 5)
- VTN (vitronectin)
- TMEM184A (transmembrane protein 184A)
- FSTL1 (follistatin like 1)
- PHETA1 (PH domain containing endocytic trafficking adaptor 1)
- RETREG1 (reticulophagy regulator 1)
- SFT2D3 (SFT2 domain containing 3)
- CDC26 (cell division cycle 26)
- PSMB10 (proteasome 20S subunit beta 10)
- TPM4 (tropomyosin 4)
- PMFBP1 (polyamine modulated factor 1 binding protein 1)
- CASKIN1 (CASK interacting protein 1)
- H2AX (H2A.X variant histone)
- HBA1 (hemoglobin subunit alpha 1)
- KIAA1210 (KIAA1210)
- MFSD8 (major facilitator superfamily domain containing 8)
- HAS3 (hyaluronan synthase 3)
- PRELID3B (PRELI domain containing 3B)
- SPPL2A (signal peptide peptidase like 2A)
- IFIT3 (interferon induced protein with tetratricopeptide repeats 3)
- MBP (myelin basic protein)
- ANTXR2 (ANTXR cell adhesion molecule 2)
- C14orf119 (chromosome 14 open reading frame 119)
- CBY1 (chibby 1, beta catenin antagonist)
- IGBP1 (immunoglobulin binding protein 1)
- FGA (fibrinogen alpha chain)
- EIF4EBP2 (eukaryotic translation initiation factor 4E binding protein 2)
- MSRB2 (methionine sulfoxide reductase B2)
- HSBP1 (heat shock factor binding protein 1)
- ZNF205 (zinc finger protein 205)
- OTC (ornithine transcarbamylase)
- ZYX (zyxin)
- R3HDM2 (R3H domain containing 2)
- MED4 (mediator complex subunit 4)
- WTAP (WT1 associated protein)
- AHR (aryl hydrocarbon receptor)
- MAP3K20 (mitogen-activated protein kinase kinase kinase 20)
- ABITRAM (actin binding transcription modulator)
- CRELD2 (CRELD disulfide isomerase 2)
- MYBPC1 (myosin binding protein C1)
- STMN2 (stathmin 2)
- LRP4 (LDL receptor related protein 4)
- CTHRC1 (collagen triple helix repeat containing 1)
- MARCKS (myristoylated alanine rich protein kinase C substrate)
- MYT1L (myelin transcription factor 1 like)
- PTGS1 (prostaglandin-endoperoxide synthase 1)
- AASS (aminoadipate-semialdehyde synthase)
- ZIC5 (Zic family zinc finger 5)
- DSC2 (desmocollin 2)
- MFAP3L (microfibril associated protein 3 like)
- IFIH1 (interferon induced with helicase C domain 1)
- DES (desmin)
- MISP3 (MISP family member 3)
- ACTB (actin beta)
- HOMEZ (homeobox and leucine zipper encoding)
- FGB (fibrinogen beta chain)
- POLR2M (RNA polymerase II subunit M)
- ADPRHL1 (ADP-ribosylhydrolase like 1)

Low expression (99):
ZFP62, ZNF57, CHAC1, MCOLN3, AGAP2, PIGX, F3, H3C1, SMIM19, CCN1, TP73, ATP13A2, BCOR, MAP2K5, SMIM26, DMD, CMTM4, SIKE1, DNAH8, NMU, AREG, ATP8B3, ZNF564, NEMP1, FAM86B2,
LCORL, NEMP2, BCAM, CDA, GSE1, MICB, UTP14C, SLC2A3, ARSK, ZNF276, ELOF1, FBXO33, PPP1R26, SUPT4H1, UBE2G2, R3HDM4, PROM1, RCHY1, SLC3A2, SLC25A23, PGS1, FITM2, C12orf57, AXIN2, PRAME,
ENC1, SLC12A4, DUSP7, TIPE1, ANKS6, GATD1, PHKG2, ZNF273, GALNT14, STARD13, MCOLN2, SNRPF, FICD, SCO1, CNTRL, PRMT9, FBXO31, PHF19, ZNF286A, BCL2L12, DKK1, TLL2, TNFAIP1, MTERF2, KLHL23,
FOXO1, FAM185A, SELENON, CILP2, CEP63, PRSS12, PRXL2C, SLC19A2, CHSY1, CPN1, TMEM131L, ZNF142, HSPBAP1, SLC7A11, SLC35B1, DCTPP1, TSPAN4, KIAA1586, EIF2B4, COL17A1, FBXO4, CIAO2B, PTPRD, ANAPC11

Set: Telotristat
Link: https://pubchem.ncbi.nlm.nih.gov/compound/25025298
